Organism: Homo sapiens
Source: Enrichr library Gene Perturbations from GEO
Set type: genes differentially expressed after knockdown, knockout, mutation or overexpression of the named gene
Resource: http://www.ncbi.nlm.nih.gov/geo/

Up-regulated or higher (313):
BMPR1B, GNE, EPHA2, IRX1, EXPH5, IL36R, ZFTRAF1, CSMD3, P3H2, C5, ARMC5, PLAC1, TTC16, COPA, UBE2E2, GJA4, LOC653160, D2HGDH, PDCL2, CD36, HUNK, LOC400768, REP15, ITGB7, ENG,
PLOD2, PNRC1, CRYBG2, ZSCAN2, FMOD, UBD, ZNF428, ANTXR1, KIFAP3, MYOD1, SNAP25, TMEM47, EPB41L4B, TSNARE1, ID2, DUT, CYGB, PDE1C, KIF12, CHRD, ZNF74, NRK, ALCAM, ZNF668, PGM5P2,
MOSPD2, LOC389332, EMB, RAB3C, POU3F4, BOC, NDRG4, ACOT6, TMC5, AZGP1, CSPP1, ANAPC4, MPZ, SCRG1, CRIP3, TAF4, PCSK1, THBS1, TATDN1, PPM1H, CEACAM7, ZNF507, NTRK2, RAP2C, ATP13A2,
SLC35F4, PCDHB19P, PCDHB4, TMEM67, ZNF350, IL17RE, AARSD1, DNAJB4, SLITRK6, TMEM160, ILRUN, CECR7, FOLR3, HHAT, CLPP, IFNW1, IL32, ALPK1, CRISPLD2, RDH16, OAF, DLX5, ATG4C, SELPLG, MARCO,
POPDC1, TCP10L, SORCS1, GOLGA1, MMP15, NR2C1, DOC2B, LOC284244, CLDN10, DPYD, GRTP1, PPP1CA, RXFP3, CDC7, SYT9, IGSF9, KCNJ8, PYDC1, PACRG, LRRC3B, GNG3, UXS1, FAM174C, POGLUT3, HSD17B6,
MTA1, GFRA2, ECEL1, KLF9, HECW1, PITPNM3, ZNF677, THAP8, GAS2L2, C1orf198, ARHGAP20, FBP2, NUDT6, DYNC1I2, IL7R, PROM2, ADD1, GEM, HAPLN2, CDC40, BLVRB, PPP2R2D, LOC149351, COTL1, FAM53A,
PHKG1, C1S, POSTN, PEX11G, AGBL3, ADORA2A, KRT8, LOC257396, MYBPHL, FNBP1L, RPUSD1, KLK6, NFKB1, PLXNB3, MUSK, HAPLN4, RASAL1, NDUFAF1, CHST3, NDUFA11, ZNF71, JOSD2, PPP2R5B, DNAJA3, CHST10,
TIPE2, TRO, F2RL2, PDZK1IP1, MPP7, RO60, ZFYVE26, IL16, ADAMTS14, SEMA3C, IL18RAP, TTC21A, TIFA, C12orf42, MSI1, SACK1A, C8orf48, CYP2C8, CAPN12, OR2W3, UNKL, KLK3, CDH6, ANXA7, KRTAP26-1,
HYDIN, AZI2, AMPH, KRAS, DPP10, ATXN2L, LRG1, TRARG1, NAGS, ARHGAP9, FAM110C, ACTR8, CNTD1, RNF123, LCN8, NUDT4, PCSK4, MYL9, CHCHD6, INPP5D, TTLL2, IER2, RAI1, ZNHIT2, ZFYVE19,
VPS26B, SGPP2, EPCIP-AS1, SPTAN1, EHHADH, AOAH, PHACTR1, ISL1, SLC8A1, PRAP1, LRRC15, ATP13A4, MS4A4A, IL1R1, HTR2B, RPL39L, NGFR, LOC400927, OSGEPL1, ARHGAP30, EYA4, CPNE4, SYTL2, GPLD1, ASB4,
TTLL9, PLXNA3, AMN, MME, TAF7L, COL16A1, ISG15, SAMD4B, GP2, CRYAB, CXCL11, CTSZ, ADD3, STMN4, OLIG1, TDRD3, EFHD1, SLC1A7, OLFML2A, GPR132, RNASEL, ANKRD33, USP51, JAK3, SH3YL1,
BBS5, SLC4A5, CYS1, APOL2, VILL, C14orf93, LETM2, SLC38A5, TLX2, FN1, DMWD, ELK3, MMP2, WBP2NL, U2AF2, LOC440600, SERTAD4, CENPT, ARHGEF12, SLC19A1, NUPR1, SOFU1, CCL2, DUSP15, WBP1,
EPOR, LYN, LRFN5, SHC4, APLP1, SYTL1, ABTB1, GADD45B, TSEN34, ZNF117, RIDA, KLF4, MAN1B1

Down-regulated or lower (287):
VIP, CDKN3, CKLF, ADAM19, FGR, IFNGR2, SLAMF7, PFKP, BAD, IPO11, ECM2, LMO1, SERBP1, SARDH, DEFB123, HBS1L, TBX3, OPN3, CAPS2, FBN2, HSFX1, MUC5AC, TARS3, S100A13, MT1X,
RPA2, IFNGR1, MAFF, CRYBB1, PTTG1, SNHG28, LTF, TRUB1, RALBP1, LOX, RPL35A, DAB2IP, SAA1, TSHZ1, GNAQ, PCP2, MYORG, LOC285740, PPIA, ZC3H7B, SFRP1, HEBP1, DNAJC12, SLC67A1-AS, SH3KBP1,
SLC35E1, SERPINA3, R3HCC1, SERTAD2, CHST2, ITGB3, GDF15, RXRG, GNA14, TM7SF3, RPS7, HPS5, NGB, ABCA2, CRYBA2, ASF1B, SON, DMKN, WIZ, FZD6, MMP1, ZDHHC20, CNTNAP5, H4C3, NINJ1,
GLRX, ZNF41, CCND1, UBE2T, ERO1B, RFC4, FABP6, RGN, ZDHHC3, SERPINB7, BICD2, PRDM4, TMPRSS2, SLCO4A1, PACSIN2, ANKRD39, SAA2, CEACAM1, KCTD3, LMBR1, REST, SPP1, MRPS30, MT2A, IGFBP3,
HAPLN1, PLPP2, RPL27A, ELF4, LOC642441, ATP6V1C2, SH3BP5, GMEB2, ZNF621, PPY2P, TPX2, MRPL28, SHCBP1, SLC6A9, AHCTF1, ZNF154, ATP1A4, PRMT1, ARPC5, SOHLH2, HIVEP1, PTER, KRTAP19-1, ESCO2, STAT6,
PTCRA, MYL7, GUCA2B, FOXC1, RAB17, KCND3, GJB1, DPT, CDH7, ZNF718, ANKRD16, FANCA, SIX6, PGCKA1, SERPINE2, CSF2RA, NDFIP2, PIGW, FDFT1, MYO1D, CLMN, TRPV4, ZNF260, SIGLEC6, PTK7,
ALDH3A1, SNED1, STIL, PRMT8, CENPB, MT1G, PSMB4, KCNN4, MT1F, ACBD4, PAGE4, HMMR, PLP2, SLC35C1, RNF41, HSPB6, MECR, IL2RG, RIPK3, PLK1, H1-2, LOXL4, HEY2, TRPC3, IGFBP2,
FCGR3A, ZNF516, PTGIS, ACVR2B, CHST11, H4C2, TM4SF1, RPS26, CDH8, HJV, MT1M, MMD, MGAT4B, FCER1G, VSIG2, C1orf21, SF3A1, FABP7, SPRR2A, SIAE, NRG1, DACH1, AMFR, CCT3, PGM1,
IL17C, ZNF526, RAD51AP1, MT1H, STC1, LCN2, PTGIR, CPN1, TGFA, RPS8, PRPF19, IGSF9B, SERPINF1, SELP, ETV4, PSMA3-AS1, DRC4, ASB6, TROAP, B3GNT1, HTR4, COG7, AASS, PTK2B, FOLR2,
ROPN1L, SNRPB2, IL27RA, SMAD7, SULT2A1, DUSP6, IL1B, NIPSNAP1, SALL2, ERCC5, CDC42EP2, ZNF689, CTSL, MAP3K14, NELL1, RAB8A, FXR2, HYOU1, SELENBP1, MAGEB3, LOC339192, SCN3B, ANGPTL4, GDF3, DDX49,
SLC17A2, CCL20, CAP1, ZNF653, DDIT4, LAMP3, PRRX1, MTIF2, POMT1, AKT1, LRP8, PHLDA1, INSL3, RPS15A, HEATR1, SUPT5H, TYW2, IQCK, NONO, EMILIN2, SPRR3, FGFBP1, SPATA8, CCL19, ENO3,
SPIN3, RAB38, SLC6A14, LAT, TFB1M, BAIAP2L1, CSRP3, GZMK, PDE3B, H1-3, GPR85, ANKRD42

Set: BRAF KD human GSE5481 sample 2751
Study: GSE5481
